GSE247764_4_v_2_nell2_mouse
Mus musculus (genes given as human orthologs), Harmonizome dataset RummaGEO Gene Perturbation Signatures

caput sham wild type epididymis age 12 week old operation vs caput nell2 ko / epididymis age 14 week old (RummaGEO, )

Study: GSE247764
Link: https://rummageo.com/term-search?q=GSE247764
Set type: gene perturbation
Association: gene-gene perturbation associations by differential expression of genes across RNA-seq samples from NCBI GEO
Measurement: gene expression by RNA-seq

Increased expression (1261):
CEP350, PHC3, RAB3IL1, EXOC1, MMP28, CKB, TLN1, PREX2, NFIA, AMIGO3, COL6A3, KMT2A, NOTCH3, SLC15A1, ZSWIM9, SLC2A4, ADGRE5, XPO1, RAB31, PARP1, XYLT1, ARSA, RASSF4, LAMA2, PRR35,
ARHGEF5, LEAP2, AP1S2, GALNT9, NCSTN, B4GALT1, NFAT5, IRAK1, PBXIP1, HDAC7, PIAS1, N4BP2, FLNB, RIF1, OSBPL7, CAMTA1, SLC29A3, LZTS2, TPM3, ANKEF1, PYROXD2, PTTG1, GLUL, GAL3ST4, FOXI1,
BHLHE41, RPS18, INKA2, KCNB1, LAMA1, LRP1, ALS2CL, SEC61A2, PLXDC1, ZSWIM8, IGHMBP2, TP53BP1, SPATA46, ALDH18A1, ABCA2, PTBP2, RNASEH2C, ATAD5, ABCC1, MEGF6, ODF1, SCAF8, ACVR1, VSIG10, DGKE,
SHTN1, PHF8, HDAC6, FGF2, DICER1, SPDEF, SLC25A27, ABAT, USP2, MTHFD1L, DDR1, TRMT61A, USP35, MIIP, CEP290, TRAPPC14, MIA, WFDC3, SFT2D2, EHF, CD1D, EHBP1, C11orf96, DNAL1, MTHFR,
HSPA1A, COMMD4, TGFBR3, ZNF2, SAMD5, GAA, ESRRB, KCNQ1, PITPNC1, HHATL, CRISP2, AGTPBP1, EMP2, KLHL14, GCA, REEP1, NSUN5, AJUBA, PIEZO1, CHL1, PLEKHA6, OBSL1, OAZ3, GALNT7, GALNT14,
ANKRD24, CELSR2, DHRS7, HPDL, IL6R, PHGDH, ARHGAP28, ZBTB18, OSBPL1A, CD81, ENDOD1, ZNF692, POSTN, ATP2B4, OPLAH, SETD1B, FGL1, FAM228B, SLC35G2, TECTB, SEMA3G, ITGA11, LTBP3, PJA1, CEMIP2,
GPC4, TBX3, SYT2, HHIP, C10orf62, SLC39A14, NPBWR1, BAZ2B, GSG1, PDK2, SMPDL3B, CABYR, DAPK1, ERCC6, LRRC8C, MERTK, HSPG2, NFE2L1, PKHD1, IQCE, ZNF454, ITGA1, MYH11, MBNL2, MYH7B,
TRIT1, CGNL1, ASPH, IRF9, SH3BP2, NSF, MYOF, TRPS1, CERS6, DNAJB8, RAB11FIP2, SLC16A8, KIAA1614, YBX2, WFDC8, SLF2, SLC25A32, KCNQ4, MAL2, BRSK2, NLRP10, DEGS1, ARTN, CLDN11, TOX3,
FAT4, REC8, EIF1AX, CCDC159, TXNDC16, BTG3, ELF1, SH3GL3, CTNNAL1, PDE4A, ZCCHC7, BMF, CHD8, RANBP17, CEP192, AP1S3, EGF, RASL11B, PALS1, LETM2, ENTPD7, MYO6, PBX1, INO80D, ARMH4,
ALOXE3, MYCBPAP, KIF5A, XDH, SLC19A2, ATP6V1B1, SBF2, NXPE4, NEBL, MTR, ZBTB12, IFIH1, PLAGL1, CYTH3, FGGY, RNPS1, MID1IP1, TMOD1, SLC38A5, ANKRD13B, CAMKK2, SRPK3, TTC28, SLC5A6, MYOM1,
PRKDC, BTBD7, ERRFI1, SBNO1, MEX3A, RAB11FIP3, EIF4B, STRA6, PROS1, WEE2, NCALD, DNAJB2, CHD4, CABIN1, ATP11A, DGKH, WIZ, PKD1, CNDP2, TSC1, MORC4, ABRACL, AHNAK, ROBO2, DAB2IP,
COBL, SPEM1, MAP1B, S1PR3, PPP1R12A, UHRF2, SCN7A, ACLY, KIAA0513, TAOK3, LRRC8B, PPARGC1A, USP36, TUT4, ZFYVE19, PGF, PABPC1, SPTBN1, RIPOR1, PURA, CRY2, VCAN, CDC40, GAD1, SLC26A6,
LSM6, CSNK2A2IP, ZBTB20, GLT1D1, LIPG, CASC3, PLEKHD1, OR13D1, IRF1, MAOA, MGLL, GAB1, SUCO, PLPBP, SOX7, PAQR4, PRKCD, ALDOA, CABLES2, FHOD3, MBP, BMS1, SLC7A7, SBF1, CEMIP,
NFKBIZ, ATP6V0A4, PATE4, CNTRL, DTNA, FREM1, EFNB2, GALNT13, IRF7, FARP1, MUC20, SMARCC1, RPSA, LARS2, VPS35L, CACNA1H, LRIG2, SAMD3, GNG2, C4orf36, FAIM2, FOSL2, CSK, FOXJ2, TAF1D,
ICE1, TMEM61, CRACD, KLHL3, PARD3, ADCY10, ABCC3, MAGED1, IQCF5, FUT1, PTPN14, RBM26, KIF21B, CDH17, TSTD2, SPACA6, PRKCQ, SIK1, EPB41, TSPAN1, GJB3, TMC7, MAP3K6, ZMYM3, PCGF3,
P2RX2, TGFA, RBFOX2, GMNN, ARHGEF10L, ARHGAP42, CLCN5, EHMT2, LRCH2, TASOR2, PSD2, TMEM217B, DDR2, ANKDD1A, ECE1, ZMYND8, DEPDC7, MTHFD2, BAG2, SLIT3, MAST4, CA12, FLNC, GAPDHS, PIRT,
CEP120, NMRK1, MYCBP2, AMIGO1, TCP11, LIMA1, KLKB1, SNRNP200, IVD, NXPE3, MUC4, ZNF503, PLS3, DUSP11, HACL2, BAZ1A, SYCE1, FBRSL1, CC2D2A, ASB14, SPZ1, IL2, ADGRA2, PTCH2, NUAK2,
KCNC3, KCNJ6, FRS2, RCCD1, CUL9, ZNF354C, NIN, ARL4A, DSC3, C4orf33, TPM1, ZBTB34, MAFG, LRRC9, NDRG2, GREM2, RORC, MACF1, SLC6A17, DDO, CACNA1A, BLM, ADTRP, MRPS5, MTX3,
PGAP6, DENND2B, BBS9, ACVR1B, TOE1, RBBP6, HPS6, GFM2, CKAP4, LRRC45, DOK5, STAT5A, STXBP6, PRM2, ANGEL1, IDH2, IDUA, ZKSCAN7, FADS3, BAZ1B, SPATA6, MYO9A, LAMB1, FASN, NAV1,
PREX1, PLEKHF1, PNKD, SLC25A22, VSNL1, AFAP1L2, IDO2, NSD1, TPPP2, INSRR, KCNT1, EFHD1, USP53, HDGFL3, ERBB2, HSDL1, SYDE2, IL1R1, ACSL4, SCP2D1, BAMBI, OR1I1, CSPP1, MDN1, PDE7B,
CDIN1, AMT, RAB34, DIAPH2, PIGA, ZC3H12D, ZBTB47, SPATA32, WNK4, FREM2, CARD10, PLCD3, CCDC136, EGLN2, TAFAZZIN, SCYL1, APOBR, CARF, PADI2, UTP20, EFR3B, PDE1A, ENPP5, ANKRD27, ATP8B2,
MYH10, ATP6V0E2, CCP110, PAX2, CLASP1, RENBP, ARNT2, IGSF9B, ZBTB35, SSH3, THOC2, GCNT1, FAM3C, MUC5B, KLHDC7A, CHRDL2, CEP15, CCDC50, SRRM2, NUMBL, P4HTM, VSIG1, NRIP2, SPOCK1, GLI4,
UNC5A, KIAA1217, SOCS5, NOP14, PHRF1, NDST2, FOXO3, PFKP, BEST3, RGS11, ADARB1, QSOX2, SGK3, TGM1, TPM4, SNX10, CX3CL1, C21orf140, GGT1, NPHP3, CEP70, GPX3, SLC6A4, HNRNPDL, NAP1L1,
WDR31, INAVA, SLC8A1, HEPACAM2, VWA2, EDN1, NOL4L, SRXN1, MIF, SLC44A3, IPO5, ISOC2, COL4A6, C1QTNF12, IRX1, SLC7A6, CAND2, PDE4B, MYO18B, OPA1, GLDN, IL6ST, SBSN, GUCD1, PSME4,
WDFY3, NCF1, NYAP1, PPM1E, KCNC4, SLC12A9, SMCHD1, PIK3R1, TFCP2L1, TRIB2, SIM1, JPH2, COL10A1, ACSS3, ZBTB37, RYR3, NDUFA12, SPSB1, CFAP300, AKTIP, USP9X, FNDC1, ASAH2, KCNIP3, NRXN3,
PALM2AKAP2, STK10, TMEM238L, LRFN3, GALK2, ECM1, UROC1, SLC7A2, SFXN3, NFE2L3, STARD9, TFE3, TRIM47, ENO3, ADAMTS15, FLNA, NPAS2, STAG3, RRH, KIF5C, PHLPP2, EFCC1, UBR2, USP40, GFRA4,
SLC14A2, TOB2, GAPDH, NUP210, MGST3, ACOT7, RNF207, VPS13D, MPRIP, TRANK1, TMTC4, NEDD9, DNAJB4, NLGN2, FPGS, IRGC, TRPV6, RASSF8, OLFML2A, LANCL3, HDAC11, MPIG6B, ANKRD6, EPHB6, LNPK,
SCAF4, LY6D, MELTF, NT5C1B, FURIN, S100B, ACE, SLC16A3, HYLS1, C9orf152, CRACDL, TMTC1, TM7SF3, NFIX, TTC21B, IL17RB, PTPRO, MKRN2OS, HIF3A, C12orf60, CFI, GPAM, ARHGEF9, ARHGEF4, SMYD2,
ACTN1, KCNH7, TCEANC2, C21orf91, RREB1, AKAP4, YEATS2, PLEC, REV1, TAF1A, KIF1B, BMPR1B, CAPN2, CACNA2D1, GRIN3A, BDH1, LDHA, TMEM253, ALCAM, MECP2, BLMH, SLMAP, RNF149, HSPA8, FAR1,
SNX8, BDP1, SOAT1, FBXO44, GALNT18, MYCN, PFKFB3, SPAG17, MTUS1, DMRTB1, PDGFRB, RELL1, HIVEP1, TAF4, PTGS1, C1QTNF5, RNF31, HCN4, PITPNM1, TCHH, PLCG2, USP20, ATM, RGS9, CTPS2,
IL17RD, CRYBG3, ZZEF1, FTSJ1, PHF21A, PROM2, CTDSP2, NOTCH1, SLC31A2, DSC2, PKIB, DSCAML1, AGO2, GOLGB1, EFNA3, CLDN23, ENC1, LCN12, MAP3K1, ATP2B3, PARP10, SLC30A2, PLEKHA8, AGL, PRKAA2,
VAT1L, RAB44, USP19, LKAAEAR1, ACKR4, IL13RA2, SSC5D, QSER1, ADAM32, NAPEPLD, RPL21, ELF3, RHCG, ADAMTS9, OTULINL, CISH, REXO1, WBP1L, MDGA1, RALGAPA2, PIGC, FANCA, DNAH17, GPC2, MXD1,
INTS4, EGFR, FNBP1, IGF2R, PRRG3, TGFBR1, CDK6, AHCTF1, C1S, TFAP2B, PLA2R1, THRA, MEF2A, ATP2A2, TNS3, TMEM231, SLC38A1, MAMLD1, TENT5D, WWC1, UBA6, CNBD1, XPO5, TNIP1, USP49,
PDZK1IP1, WDR19, KRT19, PKD1L1, MED13, TTI1, SPATA18, ITGB4, SH3D19, USP48, TBX22, SLC37A1, PFKL, CUL7, PCDHB15, WDR59, MYO1D, DNASE1L2, ASIC2, GPRASP1, CRAMP1, RNF43, NEURL4, PRAF2, SEMA3C,
RALGAPA1, SLC6A15, PKM, TEX55, FA2H, RNPEP, SEPTIN8, RAB11FIP4, GLB1L, RAB6B, GRHL1, ARL5B, RERG, EPHB3, PCF11, MTTP, NKTR, SYNM, RNASE6, ZNF277, HOXD1, NISCH, GABPB2, C1orf226, DPYSL4,
SPINK5, SETD2, LAMA5, PRXL2B, AKAP12, CFAP20DC, ESPN, MFRP, MFHAS1, KMT2D, PLXND1, TMC5, PCDH1, BRCA2, RALGPS2, PARM1, PCDH9, KCNH1, CHD3, ANKS6, FGFR3, FBXL13, ADD3, WFDC11, ARL13B,
ENPP4, GNAO1, AKAP11, FREM3, SORCS3, BRWD1, CDH16, MSL1, FGFR2, CEP104, AKAP1, LPIN1, GPR157, DMD, ZNF395, ADORA1, RAI2, GRIP1, ABR, MOSPD1, INSR, POMT1, DSPP, AHNAK2, CACNA1D,
RALGDS, FBN1, RASD1, PEX26, ADAR, STAT6, RNF213, TDRD7, RGN, KLHL23, SH3YL1, COL4A4, PLXNA2, FRAS1, ADCY5, SMIM24, LTB4R2, ZNFX1, BAIAP2, CHD2, ZDHHC8, CEP97, PALLD, PHEX, DCP1A,
ZBTB43, MAPT, TCP11L1, TESK1, AACS, WASHC2C, COMT, SCML4, GM2A, SMAD9, CEP112, CACNB4, RRAD, CNTN3, NXF3, KSR1, MCF2, PLXNA3, PARD3B, BTN2A2, TRIM2, SLC49A3, CILP, STYXL2, ABCC9,
VOPP1, PRRC2C, TMEM45B, RARRES1, CLU, CAPN15, PFKFB2, MEX3D, NARF, CROCC, LRRC1, ZNF407, STAP1, HR, BEX4, FAT2, HECTD4, TRMT44, BCL2L1, JPH1, TET1, LIG3, MTRR, TENM2, C14orf93,
PISD, NEK4, ALPL, DEUP1, AMER1, SMG1, IFT172, ILDR2, GPRASP2, ZSCAN20, SPOCK2, LRRC75B, PPL, MPP3, DYSF, RNFT2, RGS9BP, IL18R1, NR4A2, LRIG1, CHKA, BSN, PDLIM5, VEZT, NAMPT,
SEMA4B, ZNF672, SYNE2, PPP1R3E, KCNH2, WWC2, RGSL1, DAB2, TMEM67, SS18L1, CNGB1, SFXN2, GJC3, ACTL9, KMT2C, KCTD13, AHR, MFAP3L, DOT1L, FRMPD4, ATP8B3, RASGEF1B, NIPAL1, CLDN8, CHDH,
ANO1, FAM168B, SAFB2, UTP14A, KDM3A, MYO1B, MYH13, FSD1L, TMEM229B, GPR153, PLEKHA5, ATP4A, COL12A1, GPM6B, CD24, NTRK3, MYCL, SMC5, SCAMP2, RHPN1, HOXD3, ZNF436, PKDREJ, CFAP161, P2RX7,
ANXA6, LYPD5, DST, CARD19, GRK5, NCKIPSD, TMCC2, SHISA2, STAT5B, ZSCAN18, CSPG4, ADGRF5, ATP2B1, CRISPLD2, BOD1L1, CDHR5, CAMKK1, DYNC2H1, CDK5, MEGF8, SLC26A3, TGFB2, TGIF1, TMEM117, MAP3K2,
PIK3C2A, TNIK, GPLD1, KSR2, DENND11, CDKN1C, TAGLN2, ANXA3, DYNC1H1, SOX6, EFCAB3, KMT2B, PLA2G4F, IQGAP1, DHDH, RIN2, ARFGAP1, CCDC33, FRMD4A, SLC30A3, AHI1, BCL2L14, RSF1, AGO4, CDK20,
FHIP2A, TRMT1, ZFAND5, SFI1, ABCB6, VILL, SEMA5B, ADGRG1, COBLL1, ISOC1, PPP1CB, KCNC2, SIAE, SMTNL2, FEV, SLC37A4, NUMA1, RPGRIP1L, ARVCF, DDX46, CHD6, FAM171A1, PRLR, SETBP1, ANXA13,
CPM, FHOD1, HPF1, ZC3HAV1, LHX8, ABCC5, WNK2, MYO15B, SHMT2, MUC2, PROM1, ANKHD1, SORL1, ANK3, VASH2, SLC16A10, DNMT3A, ERC2, MAP4K4, NBEAL1, WFDC9, MGA, SIDT2, NEDD4L, CTSL,
FAT1, ARHGAP12, TNXB, CLMN, PPP1R12B, MAP3K13, RUBCN, PACSIN1, EML6, EP400, PDE8B, SLC34A2, PRPF8, GADD45G, COLGALT1, TASOR, EFHD2, TXNDC2, PLEKHH1, SIT1, RETSAT, HEATR1, KCNA1, PSTPIP1, AKT3,
USP34, AGPAT3, MAP4K3, SAMD4A, DDIT4, SLC1A5, VPS18, HMGB3, NEO1, CDK5RAP2, GANC, RTL6, BCL9L, MICAL3, ARSI, WDR6, SERINC5, C5orf34, ADD2, CORO2B, ELOVL2, IQSEC1, PITPNM2, CHD7, IP6K2,
DPP4, ARHGEF28, UBR4, VSTM5, PLCD1, GNL3, KIF13B, MESP2, CCDC183, GOLGA4, PDCD11, TFAP2C, HNRNPD, CAPN8, PRKAG2, TNPO1, SPEG, OSBPL8, IRX2, BIRC6, KLHL5, KCNAB1, TTYH3, PDS5B, ENAH,
BLNK, EME2, P2RY2, ZC2HC1C, NAGA, EHHADH, ARID5B, PRELID2, PLEKHG3, NOVA2, RUSC2

Decreased expression (559):
AARS1, ABCB9, ABCC4, ABCD3, ABCF2, ABHD14B, ABHD17A, ABLIM2, ACOT8, ACSL3, ACSM3, ACTG2, ACTR1B, ACY3, ADAMDEC1, ADGRL1, AFAP1L1, AKR1A1, AMOT, ANXA1, ANXA5, APBB2, APOC1, ARCN1, ARF6,
ARFGAP3, ARHGAP9, ARMCX3, ARPC1A, ARPC1B, ARPC2, ARPC5L, ARRB2, ASB1, ASB18, ASCL4, ATG4A, ATP10B, ATP13A4, ATP1B1, ATP6V1C1, ATP9A, ATXN1, AZIN1, B4GALNT1, B4GALNT4, B4GALT4, BAG3, BCKDHB, BCL2L13,
BCL2L15, BFSP2, BHLHE40, BMP7, BMP8A, BNIP3L, BPI, BRAP, BSPRY, BTBD9, C14orf119, C16orf54, C2orf72, C3orf70, CA5B, CAB39, CACNB1, CALM1, CAMK2B, CAPG, CAPN5, CBFB, CBLC, CCDC125, CCDC194,
CCL21, CCND1, CCND3, CD9, CDC14B, CDC42, CDC42EP4, CDC42SE1, CDC50A, CDK5RAP3, CDS1, CDYL, CEBPA, CEBPB, CERS2, CFTR, CHMP3, CHMP5, CHN2, CIAO1, CINP, CITED4, CLDN14, CLDN2, CLDN4,
CLTB, COG4, COG8, COX15, CPQ, CPT1A, CRADD, CROT, CSNK2B, CST11, CTNNA1, CTNNB1, CTSA, CTTNBP2, CXXC5, DBI, DCBLD1, DDIT4L, DEFB113, DEFB128, DEFB130B, DERL3, DESI2, DHCR7, DHRS13,
DNAJC3, DOK1, DPYS, DPYSL2, DUSP4, DUSP5, DUSP6, DYNC1LI2, DYNLT3, ECHDC3, ECI2, EEIG2, EIF2AK3, ELAVL2, ELL3, ELMO2, ELOVL1, EMID1, ENPP2, ENSA, EPCIP, EPDR1, ERF, ERP44, ETV5,
EXOSC6, EZR, FAH, FAM171A2, FAM20B, FAM222B, FBXO33, FCMR, FFAR2, FGA, FHL3, FKBP1A, FMNL3, GABRR1, GALNT10, GALNT11, GALNT2, GALNT4, GATM, GCK, GCNT4, GCSH, GDI2, GGT7, GHITM,
GJA1, GJB6, GLB1L2, GLRX3, GLTP, GMPPB, GNA13, GNB1, GNE, GNPTG, GOLPH3L, GOPC, GORASP2, GOSR2, GPC6, GPER1, GPR142, GPR45, GRK2, H2AZ2, H6PD, HACD2, HADH, HADHB, HARS1,
HBEGF, HDAC2, HDHD3, HECTD2, HGFAC, HIP1R, HIVEP3, HLA-DMA, HLA-DMB, HM13, HMOX2, HOMER3, HOXB7, HPRT1, HS3ST6, HSBP1, HSD3B7, HSPD1, HVCN1, IDI1, IGF1R, IL10RB, IL24, IL4R, ILF2,
INHBB, INPP5D, ITGA6, ITPK1, JAML, JKAMP, KANK1, KCNF1, KCNMB2, KCTD1, KCTD17, KIAA1191, KIF21A, KIZ, KLF13, KLHDC2, KRT23, LBH, LCN10, LCN2, LCP1, LEF1, LETM1, LGALSL, LIMD2,
LITAF, LOC728392, LONP2, LPIN3, LRATD1, LRATD2, LRP10, LRPAP1, LRRC75A, LY6E, LY6G5B, LY6G5C, LYPLAL1, LYRM9, MAP7D1, MBOAT1, MCM5, MED28, MFGE8, MFN2, MFSD2A, MGAT2, MINPP1, MLEC, MMP13,
MOCS1, MPC1, MPPE1, MPZL2, MROH2A, MRPL37, MRPS6, MSANTD4, MSRB1, MTARC2, MTCH1, MTSS1, MYADM, MYT1L, NANS, NARS2, NATD1, NAV3, NAXE, NCK2, NCKAP5L, NCMAP, NFIB, NIT1, NRDC,
NTSR1, NUCLEOLIN, NUDT4, OBP2B, OCIAD1, OPTN, OSTN, OVCH2, OXTR, P4HA2, PABPC1L, PACSIN3, PAF1, PAFAH2, PAIP2, PAIP2B, PARP16, PBX3, PCBD1, PCSK5, PCYOX1L, PDCD4, PDLIM4, PDPN, PDRG1,
PDZD11, PEA15, PEAR1, PEF1, PELI1, PERP, PEX5L, PFDN2, PFN1, PGLYRP4, PGM1, PGM2L1, PGPEP1, PHLDA1, PHLDB3, PIGO, PLEK2, PLEKHA3, PLPP2, PLPP6, PLVAP, PMVK, PNP, POLB, POLR2M,
POR, POU6F1, PPARD, PPDPF, PPHLN1, PPP1CA, PPP1R18, PPP1R3C, PPP2CA, PPP2R1B, PPP6R1, PRKAB1, PRKAG1, PRKAR1A, PRKD2, PRKRA, PRNP, PRRX1, PSMC2, PTPN12, PTPN22, PTPN5, PTPRA, PTPRE, PTTG1IP,
PYCR2, PYGL, QDPR, RAB1A, RAB26, RAB43, RAB5B, RAB5IF, RAC1, RAP1GDS1, RAPH1, RASSF3, RAVER2, RBBP7, RCN1, RCSD1, REM1, RFWD3, RGS3, RHBDF2, RHOA, RILPL1, RINT1, RNASE10, RNASE4,
RNF128, RNF4, RNF41, RPE, RRP1, RTCB, RTKN, RUNX1, RUNX2, SALL2, SBK1, SCEL, SDC1, SDCBP2, SEC23B, SELENOS, SEMA3D, SEMA4D, SEMA7A, SEPTIN9, SERINC2, SERINC3, SERP1, SERPINF2, SGMS1,
SHC4, SHROOM3, SKI, SLC16A11, SLC17A9, SLC1A1, SLC25A25, SLC25A29, SLC26A7, SLC27A4, SLC28A3, SLC29A4, SLC33A1, SLC35H1, SLC38A10, SLC3A2, SLC44A4, SLC45A3, SLC4A4, SLC50A1, SLC68A1, SLC7A4, SLC7A5, SLC7A8, SLC9A1,
SLCO4C1, SMAGP, SMIM3, SNRPA1, SNX1, SNX25, SNX30, SOX9, SPATS2, SPINK13, SPRED2, SQOR, SRD5A1, SSBP4, SSTR5, ST14, ST3GAL1, ST3GAL2, ST6GALNAC2, ST6GALNAC4, STEEP1, STING1, STRADB, STT3B, STX19,
SUB1, SUPT3H, SYNE1, SYTL1, SYTL4, TBC1D22A, TBC1D2B, TBC1D8B, TCEA3, TCEAL3, TCF7L1, TCN2, TCP11L2, TEAD2, TECTA, TET3, TFB2M, TGFB1, TM9SF1, TM9SF3, TMBIM6, TMCO4, TMED2, TMEM123, TMEM125,
TMEM150C, TMEM154, TMEM164, TMEM165, TMEM248, TMEM50B, TMEM53, TMEM59, TMEM62, TMEM63A, TMEM94, TMEM97, TNFRSF12A, TNFRSF19, TNFRSF1A, TOM1L2, TOP2A, TP53I11, TPD52, TPD52L1, TPRG1, TPST2, TRAK2, TRH, TRIB1,
TRIM35, TRNAU1AP, TRPM6, TSHZ2, TTC38, TTC7B, TTYH1, TUBA1C, TUBB, TUBB4B, TUSC3, TXN, TXNRD3, UBALD2, UBE2G1, UBE2W, UBL3, UBL4A, UCHL1, UCP2, UNC119, UPK1B, VDAC2, VKORC1L1, VLDLR,
VPS37B, WAC, WAS, XBP1, YPEL5, YWHAB, YWHAE, ZDHHC18, ZHX1
